Gene set: CYB561D1
Species: Homo sapiens
Database: Harmonizome dataset LINCS L1000 CMAP CRISPR Knockout Consensus Signatures
Description: cytochrome b561 family member D1 (NCBI Entrez Gene Database, 284613)
Link: https://ncbi.nlm.nih.gov/gene/284613
Set type: gene perturbation
Association: gene-gene associations by differential expression of gene A following perturbation of gene B
Measurement: gene expression by L1000 assay

Increased expression (250):
SSBP2, ARID4A, SPRED2, ID4, IGFBP2, PNMA8A, RRS1, COPS7A, EMP2, FGFR3, LAMP3, AUTS2, ALCAM, MGP, GPM6A, CXCL12, SRSF1, DPYD, CHI3L1, CRABP2, LEPR, HADHA, BIRC5, DACH1, ALDH7A1,
NR2F1, PHB2, ITGA4, H1-10, NREP, SORL1, SPARC, MLF2, ADGRL2, GATM, SNRPA, PBX1, ANPEP, TNS1, TRMT5, FOXM1, XIC, BEX1, FLRT3, CD302, ALDH5A1, MMP7, MDFIC, B3GNT1, SOX11,
MYBL1, LTA4H, FBL, FABP7, NEBL, IDH2, FXYD6, CDH2, SALL2, DDHD2, ADD3, CADPS2, SDC2, DIRAS3, CSTA, SELL, RPS6KA2, FTO, CCNA2, LMNB1, GGH, CD200, NTS, CST3, SPON1,
WIF1, RCN2, HNRNPUL1, CACNA2D2, CEP15, DCXR, PGD, ANP32A, SMC2, NDRG2, CCNF, FOLR1, CDC42, TMSB15A, DKK3, CDCA3, UCHL1, FCER1A, PRMT1, PEA15, PLAT, ZNF274, NRN1, PDGFC, EPAS1,
SLC2A4RG, OIP5, NLGN4X, PITPNC1, DLGAP5, DDOST, IRX5, FOXG1, NCAPD2, TADA2A, LCMT2, FKBP5, HOXC10, FHL1, SCNN1A, KIF20A, IL27RA, TUBB2A, IGFBP5, RPRD1A, HSD11B1, B3GALNT1, SCAMP1, TAF9B, CPVL,
MSMO1, CRIP2, RBMX, DHRS3, MYBL2, LDLRAD4, C7, ASPM, THYN1, LSM2, NMU, TPM4, NES, CAND1, WNT5A, ZFP36L2, GANAB, NME4, AURKB, SYBU, ADO, TRIP13, CTSZ, CPB1, ACAT2,
GNAS, APPL1, OLFM4, PDZD2, NOVA1, TSPYL5, PLPBP, PIMREG, RBM3, ASF1B, HMGN2, DSCC1, PRPF8, PLAAT1, CBX5, XPO7, FASN, ALDH3B2, GPSM2, ERF, IFRD2, PLBD1, TRPS1, ERLIN2, GLB1,
CFI, PTPRZ1, NUCB1, RNASEH2A, KIF15, ASH2L, AQP1, DOK5, DZIP1, RFC3, CYBRD1, NUDT21, NYNRIN, SEMA3C, TCF21, FIS1, LY6E, CYP4B1, CTSK, AP2M1, FBLN5, POLA2, FANCL, HYOU1, LYZ,
FBP1, NOTCH3, TCEAL1, GLDC, DHCR7, ELAVL1, ANOS1, DCPS, CHEK1, ALDOC, TRIM28, KCTD12, POLE2, YKT6, GSTT1, PSMC3, TMEM187, EXOC5, KIF18B, HOXB2, MEIS2, ELP5, PCSK1N, DET1, AHCY,
PIGC, RPIA, TMEM47, LHFPL6, CBFB, PRKCA, HIP1, SET, MYO5C, SOCS5, KIF11, GPD1L, MCUB, UNC13B, PAFAH1B3, PTN, PBK, NUSAP1, SNRPB, SPC25, CX3CL1, RAD23B, BCKDHA, ADCY3, PAK1

Decreased expression (248):
CHAC1, HSPA1A, PSMD4, ATP6V1D, IGF2BP3, HSPB1, SAT1, CXCL8, DKK1, IFI27, S100P, PLOD2, ADM, HMOX1, FN1, DDIT3, HERPUD1, TUFT1, HSPA6, MICAL2, RND3, ASS1, CDKN1A, RBM47, TIPARP,
IER5, RTN2, MITF, SLC2A6, SNAI2, DUSP5, GNG12, GULP1, MVP, SMPDL3A, NVL, SIK1, RHOF, SPATS2L, WSB1, NOTCH2NLA, GADD45A, AMIGO2, TNFRSF10B, H2BC5, FNDC3B, ATF3, GPRC5A, SPINK1, RRAGC,
SLC39A14, LTF, GLRX, LAMB1, PLAAT3, VEGFA, PYCARD, CTSA, CD55, SQSTM1, FTH1, HSPB8, CSTB, GOLM1, PAEP, HSPA2, RELB, AHNAK2, ECM1, SLC16A6, TIMM22, MAP4K4, FKBP11, EFNA1, CTH,
ZNF160, MBL2, SERPINB2, LIF, TFF3, MYC, PERP, BTG1, MGLL, RABGGTB, NAMPT, PLPP2, DUSP3, EZR, MAP1LC3B, MIR22HG, COL15A1, PHLDA2, S100A7, DSP, H2AC6, COL5A2, GCNT3, AKAP9, PARP12,
FSTL1, FHL2, MYBPC1, F2RL1, GDF15, CST6, NPIPB3, ABCG1, IFI6, NPC1, MARCKS, CAPN3, CXCL1, RGS16, CGA, CNTN1, SERPINB5, ATP6V1G1, GREM1, PMEL, IL6, PPARG, PRSS3, RAB9A, ABHD3,
SERINC1, CHST15, TARS1, JUNB, SWAP70, DOCK9, TTN, PLXNC1, CLCN7, IGF1R, ADRB2, SPON2, ATP8B1, MMP11, CDA, UPP1, PLK2, POSTN, HK2, DNAJB2, PLAU, COQ10B, ARHGEF2, NEU1, HTATIP2,
SPOCK1, KDM5D, TPP1, ADAM8, MTUS1, H1-2, GBA1LP, CEBPB, TUBA4A, TXNRD1, TGFBI, CXCL13, CEACAM1, OAS1, TSC22D1, LXN, DEGS1, IGF2R, HBP1, ARL6IP5, KRT1, CD19, ZNF721, FBXW12, NFATC3,
TMEM59, CST1, MLPH, SLC35D1, GTF2B, CAPN2, PXN, DKFZP586I1420, MBNL2, TNFSF10, CCNG2, ENAH, SGK1, INPP4B, OGFRL1, KLRK1, MXI1, CKM, LIMS1, CTSL, CLEC2B, MB, KRT17, BECN1, IGF2BP2,
GJA1, STX3, PLIN2, CAMK2N1, WFDC1, BACH1, RSRC2, SCGB1D2, BIK, DCT, TSPAN1, IKZF1, STX1A, FEM1C, BBX, INHBA, DNAJC2, DDAH1, SLC30A1, CXCL3, FLNC, CCN2, DYNC1LI2, SDCBP, IRS2,
PAX5, DNAJA3, CA12, BASP1, RRAGD, MYLIP, BAG3, ASAH1, IL6R, TCN1, H2BC12, IL32, MUC13, ABAT, CYB5R1, ATP6V0E1, DNAAF1, TSC22D2, POU2AF1, SLC35F2, REEP1, PLPP1, PIEZO2
